Organism: Homo sapiens
Source: Enrichr library LINCS L1000 Chem Pert
Set type: genes differentially expressed after treatment with a drug or compound
Resource: https://clue.io/

Up-regulated or higher (55):
CPS1 DLEC1 ABHD2 GFAP ERG CSF2RA RAB3GAP2 CHN2 ERAP1 NPR2 GPRASP3 ITGA10 CLPP MTHFD2 FAM234B CCDC15 CD4 TNFRSF25 ARHGEF6 DHRS12 COMMD4 LEPR RAC2 CHRNG MLEC
DHRS7 ZW10 CREB1 DHRS2 IL17RC KCNQ3 GNG5 CSN1S1 ADM IL1R1 CIB2 CDH3 CPS1-IT1 ASRGL1 ALDOC DSCR4 CARD10 IL15 CCKAR ASMTL-AS1 RFC2 DOCK6 KXD1 FERMT2 IMPG1
CERS4 FDFT1 UTP25 EP400 CRBN

Down-regulated or lower (78):
ABCC5 ACTL7A ADAM28 AKR1C1 ALDH1A3 ANKRA2 AOX1 APOC4 APRT AQP7 ARHGAP35 ARPC2 ASGR2 ASH1L AURKA B3GALT1 BABAM2 BAD BAMBI BCAR3 BID BRCA2 C2CD2 CAST CCHCR1
CCNH CCPG1 CDC42EP4 CDKL3 CEP57 CHIC2 CLEC11A CNIH1 COL4A3 COMMD8 DPF2 EGFR ELOVL6 EPRS1 FAM149B1 FKBP2 FZD7 GAR1 GRIN1 HEBP1 HLTF KCNJ12 L1CAM LILRB3 MTMR1
NFKBIA NPHP4 NPTN NPTX1 NRG1 NSDHL OSGIN1 PFKL PHGDH PMAIP1 PRKCD RBKS RPA1 SOX11 STK38 STMN1 TBC1D1 TCF12 TIMELESS TIMM22 TLCD3A TSPAN6 UFM1 UTP25 WASHC3
ZNF148 ZNF821 ZNF83

Set: CPC001 HCC515 6H-ag-879-10.0
